Gene set: Technology onwards antimicrobials agriculture viral, PMC5676596 (Table1)
Species: Homo sapiens
Database: Enrichr library Table Mining of CRISPR Studies
Study: PMC5676596
Set type: hits from tables of published CRISPR screens

Genes (10):
ALS2 CCR5 HBB CXCR4 FAH CFTR CRYGC ASXL1 DMD FANCC
